# Marimastat

Organism: Homo sapiens
Source: Enrichr library Proteomics Drug Atlas 2023
Set type: proteins whose abundance changes after treatment with a compound
Resource: https://www.nature.com/articles/s41587-022-01539-0

Up-regulated or higher (147):
ABHD13, AFAP1L1, AGPAT4, AOC1, AP4S1, APOOL, AREG, ARFIP1, ARHGAP23, ARSB, ASNS, ATPSCKMT, AXL, BCAR3, CASTOR2, CD55, CD58, CDKN1B, CEBPB, CEBPZOS, CENPI, CFAP58, CHKA, CMC1, CNNM4,
CNTROB, COX7A2L, COXFA4, CTPS1, CTSL, CYP24A1, DMTF1, DMXL1, DNAJC15, DNASE2, DYNC2LI1, EEF1AKMT4-ECE2, ERVMER34-1, FAAH, FBXL14, FCHSD1, FLYWCH1, FN1, FUT1, GDF15, GTPBP2, HDAC6, HOXB9, IBTK, ICOSLG,
IMMP2L, IQGAP2, JPT1, KCNN4, KITLG, KLHDC2, KMT5A, KRT222, LAMA3, LATS2, LPGAT1, MAP3K20, MBLAC2, MBP, MDM2, MDM4, MED22, MELTF, MLPH, NBR1, NCBP2AS2, NDUFAF6, NDUFB6, NIBAN1, NOS1AP,
NOSIP, OCIAD2, OTUD5, OXA1L, OXSR1, P3H2, PCK2, PEX7, PIGA, PIP4P2, PLAAT3, PNPLA8, POLQ, PPP1R16A, PPP3CC, PRELID1, PRELID3B, PRNP, PSAT1, RAET1G, RBKS, RHOB, RMND5B, RNF181, SCAND1,
SDC1, SDC4, SEMA6B, SEMA7A, SERPINE1, SETD6, SGO2, SIRT7, SIVA1, SLC12A5, SLC1A4, SLC25A16, SLC25A28, SLC25A32, SLC25A36, SLC25A39, SLC30A9, SLC35B1, SLC7A1, SLC7A11, SLC7A6, SLC9B2, SLFN5, STEAP2, TIGD5,
TIMM17A, TIMM23, TIMM23B, TMEM132A, TMEM186, TMEM242, TMEM63A, TP53, TRIML2, TRMT10A, UBXN2A, UPP1, USP19, USP45, USP53, WASF3, YME1L1, ZFP90, ZHX2, ZMAT3, ZNF516, ZNF623

Down-regulated or lower (146):
AAGAB, ACTN2, ADAM10, ADAM9, ALMS1, ANKRD10, ANKRD12, APBA3, ARHGEF3, ATP7A, ATXN10, ATXN7, AZGP1, B3GAT3, BAHCC1, BCO2, BCORL1, BIRC2, BMP2K, BUB1, C2CD4C, CADPS, CAPRIN1, CBX3, CCDC90B,
CCNDBP1, CCNE1, CCNT1, CCNT2, CENPM, CHCHD4, CHD8, CLCN3, CLTA, CYB5B, DEPDC7, DGCR2, DKK1, DYNLRB1, EIF4EBP2, ENO1, ERBB3, FAIM, FAM120C, FBXL15, FBXW5, FCHO1, FGFBP1, FOXRED2, FUNDC2,
GAS2L3, GCH1, GPN3, HAUS1, HAUS8, HM13, HMG20A, HMGXB3, IL13RA1, ILF2, JOSD1, KAT6B, KIAA0232, KIAA0513, KIFC3, KLHL21, KPNA5, LIPE, LMX1B, LSM3, LTN1, LYPLA2, MACC1, MAP3K1, MCEE,
METTL26, MIIP, MLF1, MRFAP1, MSANTD3, MSL1, MTRR, MXRA7, MYNN, NAAA, NPHP3, NSUN3, NUTF2, ORC6, PAIP2, PFDN1, PGAM1, PGRMC1, PHLDB3, PLK1, PLK2, POLR2D, PPP1R15B, PPP1R2, PRKD3,
PROSER3, PSRC1, PTMA, RAD23B, RAD51, RBIS, RGN, RNF126, RPE, RPLP1, RPS18, SAT2, SERF2, SFN, SIRT2, SMIM19, SPC24, ST13, TAF1D, TANC2, TBC1D13, TCTN3, TMEM184B, TNFAIP1, TNNC2,
TP73, TPRG1L, TSLIG3B, TSPAN14, TSPAN15, TSPAN4, TSPAN5, TTLL5, USP42, USP47, VIM, WHAMM, WRAP73, YBX3, YKT6, ZNF264, ZNF367, ZNF518A, ZNF746, ZNF92, ZNHIT6
